LJP007 A375 24H-DCC-2036-0.37
Homo sapiens, Enrichr library LINCS L1000 Chem Pert

Set type: genes differentially expressed after treatment with a drug or compound
Resource: https://clue.io/

Up-regulated or higher (99):
THBS2, PEG10, NUPR1, SERPINF1, UCHL1, TUBA1A, DAPK1, GSTA4, SLC67A1, TRIM22, COLEC12, PNMA2, MAGED1, ACTA2, ABCG1, NSG1, CSRP1, TST, MXRA5, BEX1, AGA, LGALS3BP, SLC25A16, ORAI3, C1RL,
VCAN, EFEMP2, GPX2, TPP1, TMT1A, PRAF2, PLSCR3, SULT1A2, PTP4A3, RNASET2, TRIM2, LTBP1, SLPI, PTGS1, LAMA5, AGT, HOPX, MEIS1, BTG2, SLC75A1, LRRC17, PBLD, GPM6B, SULT1A1, PLAGL1,
MGP, SERF2, ALDOA, CLIP3, DCN, RBKS, SEL1L3, IL1RAP, TLE4, IL6ST, PTPRC, CES2, MVP, ALDH6A1, ALDH2, ISLR, FGFR3, BEX4, KCNJ2, NPEPL1, PLA2G2A, PLCB1, SYT11, MTMR11, FGG,
NHERF1, SELENOP, CXCL14, PDLIM1, SCD, SLC35E3, CFD, ADD3, COL5A2, DAB2, ANXA4, ATP1B1, MTUS1, QPRT, F13A1, CRABP2, ABCC6, NRIP1, RHOV, ABAT, PBX1, S100A4, TPD52L1, SFTPB

Down-regulated or lower (56):
- ALDH1A3 (aldehyde dehydrogenase 1 family member A3)
- BIRC2 (baculoviral IAP repeat containing 2)
- CCND1 (cyclin D1)
- CDC25A (cell division cycle 25A)
- CDC6 (cell division cycle 6)
- CEMIP2 (cell migration inducing hyaluronidase 2)
- COL4A1 (collagen type IV alpha 1 chain)
- COL4A2 (collagen type IV alpha 2 chain)
- CST7 (cystatin F)
- CTSW (cathepsin W)
- CYP1B1 (cytochrome P450 family 1 subfamily B member 1)
- DUSP4 (dual specificity phosphatase 4)
- EFHD2 (EF-hand domain family member D2)
- ELAVL1 (ELAV like RNA binding protein 1)
- ELK3 (ETS transcription factor ELK3)
- EPHA2 (EPH receptor A2)
- EPHA3 (EPH receptor A3)
- FAM3C (FAM3 metabolism regulating signaling molecule C)
- FOSL1 (FOS like 1, AP-1 transcription factor subunit)
- G0S2 (G0/G1 switch 2)
- GALNT14 (polypeptide N-acetylgalactosaminyltransferase 14)
- GNA11 (G protein subunit alpha 11)
- GRWD1 (glutamate rich WD repeat containing 1)
- GZMB (granzyme B)
- HBD (hemoglobin subunit delta)
- HPRT1 (hypoxanthine phosphoribosyltransferase 1)
- HSPA8 (heat shock protein family A (Hsp70) member 8)
- HSPH1 (heat shock protein family H (Hsp110) member 1)
- IER3 (immediate early response 3)
- KCNE4 (potassium voltage-gated channel subfamily E regulatory subunit 4)
- KRT7 (keratin 7)
- MICAL2 (microtubule associated monooxygenase, calponin and LIM domain containing 2)
- MMP9 (matrix metallopeptidase 9)
- MOK (MOK protein kinase)
- MRTO4 (MRT4 homolog, ribosome maturation factor)
- PARP2 (poly(ADP-ribose) polymerase 2)
- PAWR (pro-apoptotic WT1 regulator)
- PAX5 (paired box 5)
- PHLDA2 (pleckstrin homology like domain family A member 2)
- PODXL (podocalyxin like)
- RPIA (ribose 5-phosphate isomerase A)
- RPS6KA1 (ribosomal protein S6 kinase A1)
- SCGB2A1 (secretoglobin family 2A member 1)
- SCGB2A2 (secretoglobin family 2A member 2)
- SEMA3C (semaphorin 3C)
- SHC1 (SHC adaptor protein 1)
- SUZ12 (SUZ12 polycomb repressive complex 2 subunit)
- TACC1 (transforming acidic coiled-coil containing protein 1)
- TBL1XR1 (TBL1X/Y related 1)
- TFAP2B (transcription factor AP-2 beta)
- TGFA (transforming growth factor alpha)
- TNFRSF11B (TNF receptor superfamily member 11b)
- TSPAN13 (tetraspanin 13)
- UAP1 (UDP-N-acetylglucosamine pyrophosphorylase 1)
- USP1 (ubiquitin specific peptidase 1)
- ZMYM2 (zinc finger MYM-type containing 2)
